CPC012 MCF7 24H-BRD-K81441552-10.0
Homo sapiens, Enrichr library LINCS L1000 Chem Pert

Set type: genes differentially expressed after treatment with a drug or compound
Resource: https://clue.io/

Up-regulated or higher (56):
AASS, ADRA1A, AGER, AKTIP, AOX1, ATP2B1, BBIP1, BCR, CACNA1I, CAPRIN1, CASP1, CCDC91, CEP290, CEP76, CLCNKB, CNOT3, CNOT8, COQ8A, CTBS, CWC25, CXCR5, CYCS, DDX31, DLEC1, EDA,
EPB41L1, ESR1, FAM234B, IFI44L, IGFALS, IL16, IL17RC, IL27RA, INPP5B, JPT2, KCNF1, KCNK5, KLHL27, MAP2K2, MFNG, MTMR1, NCR3, NOS2, NPR2, NPY, OR7C1, PATJ, PLA2G2E, PLCE1, PPP1CA,
PRR5, RALGDS, SNHG20, SPDL1, XK, ZWILCH

Down-regulated or lower (30):
BRCA2, ELK4, CDK2, TMEM258, SATB1, DDX19A, EVL, MAPKBP1, CAPN9, DIAPH1, AMZ2, ARAP2, DSP, DCAF6, APOC4, DSG2, LINC00588, CCL22, FZD7, BAIAP2, DCAF7, CREBL2, CNPY2, ASGR2, CHD3,
TIMM17B, EXOC3, CALCOCO1, BATF, NAXD
